Set: BRD-K53780220_N-((1H-benzo[d]imidazol-2-yl)methyl)-2-morpholino-9-(thiophen-3-yl)-9H-purin-6-amine_PC3_6.0_h_10.0_um
Species: Homo sapiens
Database: Harmonizome dataset LINCS L1000 CMAP Signatures of Differentially Expressed Genes for Small Molecules
Set type: small molecule perturbation
Association: gene-small molecule associations by differential expression of gene following small molecule perturbation
Measurement: gene expression by L1000 assay

Increased expression (37):
- 1060P11.3
- ACTR2 (actin related protein 2)
- ADA2 (adenosine deaminase 2)
- AEBP1 (AE binding protein 1)
- ALDH5A1 (aldehyde dehydrogenase 5 family member A1)
- ANXA4 (annexin A4)
- BCL11A (BCL11 transcription factor A)
- CERS6 (ceramide synthase 6)
- CFB (complement factor B)
- CKB (creatine kinase B)
- COL11A1 (collagen type XI alpha 1 chain)
- COL4A5 (collagen type IV alpha 5 chain)
- CPA3 (carboxypeptidase A3)
- DCN (decorin)
- DSP (desmoplakin)
- DUSP1 (dual specificity phosphatase 1)
- FGFR2 (fibroblast growth factor receptor 2)
- H2BC21 (H2B clustered histone 21)
- IGFBP2 (insulin like growth factor binding protein 2)
- KRT19 (keratin 19)
- NR4A2 (nuclear receptor subfamily 4 group A member 2)
- NUPR1 (nuclear protein 1, transcriptional regulator)
- ORM1 (orosomucoid 1)
- PAFAH1B1 (platelet activating factor acetylhydrolase 1b regulatory subunit 1)
- PAPSS2 (3'-phosphoadenosine 5'-phosphosulfate synthase 2)
- PBX3 (PBX homeobox 3)
- PCP4 (Purkinje cell protein 4)
- PON3 (paraoxonase 3)
- RARRES2 (retinoic acid receptor responder 2)
- RHOBTB3 (Rho related BTB domain containing 3)
- S100A8 (S100 calcium binding protein A8)
- SEMA3C (semaphorin 3C)
- SEPTIN2 (septin 2)
- TCEA2 (transcription elongation factor A2)
- TGFB1 (transforming growth factor beta 1)
- VTCN1 (V-set domain containing T cell activation inhibitor 1)
- WLS (Wnt ligand secretion mediator)

Decreased expression (20):
- SMAD3 (SMAD family member 3)
- CXCL1 (C-X-C motif chemokine ligand 1)
- HOXC6 (homeobox C6)
- FOSL1 (FOS like 1, AP-1 transcription factor subunit)
- RPS11 (ribosomal protein S11)
- KRT7 (keratin 7)
- NET1 (neuroepithelial cell transforming 1)
- TIMP4 (TIMP metallopeptidase inhibitor 4)
- CDC25A (cell division cycle 25A)
- TFAP2B (transcription factor AP-2 beta)
- CANT1 (calcium activated nucleotidase 1)
- JMJD6 (jumonji domain containing 6, arginine demethylase and lysine hydroxylase)
- NUP62 (nucleoporin 62)
- NRIP1 (nuclear receptor interacting protein 1)
- SUV39H1 (SUV39H1 histone lysine methyltransferase)
- DUSP4 (dual specificity phosphatase 4)
- TIMM9 (translocase of inner mitochondrial membrane 9)
- EFNB2 (ephrin B2)
- CCNA2 (cyclin A2)
- ARMCX6 (armadillo repeat containing X-linked 6)
